Set: isoflupredone-1832
Species: Homo sapiens
Database: Harmonizome dataset CMAP Signatures of Differentially Expressed Genes for Small Molecules
Set type: small molecule perturbation
Association: gene-small molecule associations by differential expression of gene following small molecule perturbation
Measurement: gene expression by microarray

Increased expression (100):
- AKR1C1 (aldo-keto reductase family 1 member C1)
- SNAI2 (snail family transcriptional repressor 2)
- MED6 (mediator complex subunit 6)
- MEX3D (mex-3 RNA binding family member D)
- ESR1 (estrogen receptor 1)
- KLHL9 (kelch like family member 9)
- NNMT (nicotinamide N-methyltransferase)
- HEATR6 (HEAT repeat containing 6)
- DAZAP2 (DAZ associated protein 2)
- MT1F (metallothionein 1F)
- GUSBP3 (GUSB pseudogene 3)
- TNIK (TRAF2 and NCK interacting kinase)
- ELF1 (E74 like ETS transcription factor 1)
- BAX (BCL2 associated X, apoptosis regulator)
- RPL23AP32 (ribosomal protein L23a pseudogene 32)
- MPDZ (multiple PDZ domain crumbs cell polarity complex component)
- HNRNPA3 (heterogeneous nuclear ribonucleoprotein A3)
- INPP5B (inositol polyphosphate-5-phosphatase B)
- CHKA (choline kinase alpha)
- MAT2A (methionine adenosyltransferase 2A)
- NEBL (nebulette)
- KRT6A (keratin 6A)
- ADGRG6 (adhesion G protein-coupled receptor G6)
- ANGPTL4 (angiopoietin like 4)
- ZNF551 (zinc finger protein 551)
- NREP (neuronal regeneration related protein)
- PIP5K1A (phosphatidylinositol-4-phosphate 5-kinase type 1 alpha)
- ME1 (malic enzyme 1)
- APBB2 (amyloid beta precursor protein binding family B member 2)
- CCL20 (C-C motif chemokine ligand 20)
- ZFYVE9 (zinc finger FYVE-type containing 9)
- LIN7C (lin-7 cell polarity scaffold C)
- YWHAE (tyrosine 3-monooxygenase/tryptophan 5-monooxygenase activation protein epsilon)
- TAFAZZIN (tafazzin, phospholipid-lysophospholipid transacylase)
- TMEM254 (transmembrane protein 254)
- CA12 (carbonic anhydrase 12)
- USP34 (ubiquitin specific peptidase 34)
- B3GNT2 (UDP-GlcNAc:betaGal beta-1,3-N-acetylglucosaminyltransferase 2)
- SRRM2 (serine/arginine repetitive matrix 2)
- RSRP1 (arginine and serine rich protein 1)
- NAV2 (neuron navigator 2)
- TMBIM1 (transmembrane BAX inhibitor motif containing 1)
- EFNB2 (ephrin B2)
- SERBP1 (SERPINE1 mRNA binding protein 1)
- PAPOLA (poly(A) polymerase alpha)
- STOM (stomatin)
- FSCN1 (fascin actin-bundling protein 1)
- SLC39A7 (solute carrier family 39 member 7)
- FAT4 (FAT atypical cadherin 4)
- IRS2 (insulin receptor substrate 2)
- PER1 (period circadian regulator 1)
- ZFYVE21 (zinc finger FYVE-type containing 21)
- OGT (O-linked N-acetylglucosamine (GlcNAc) transferase)
- CSTF2T (cleavage stimulation factor subunit 2 tau variant)
- SH3TC1 (SH3 domain and tetratricopeptide repeats 1)
- MAX (MYC associated transcriptional regulator X)
- CPE (carboxypeptidase E)
- CXCL3 (C-X-C motif chemokine ligand 3)
- TLR2 (toll like receptor 2)
- SGPP1 (sphingosine-1-phosphate phosphatase 1)
- MT1H (metallothionein 1H)
- PTPN11 (protein tyrosine phosphatase non-receptor type 11)
- NNT (nicotinamide nucleotide transhydrogenase)
- HIRA (histone cell cycle regulator)
- ZNF358 (zinc finger protein 358)
- FLRT3 (fibronectin leucine rich transmembrane protein 3)
- KIDINS220 (kinase D interacting substrate 220)
- HNMT (histamine N-methyltransferase)
- RDX (radixin)
- PPP3R1 (protein phosphatase 3 regulatory subunit B, alpha)
- ANP32A (acidic nuclear phosphoprotein 32 family member A)
- AKAP12 (A-kinase anchoring protein 12)
- JADE2 (jade family PHD finger 2)
- CDV3 (CDV3 homolog)
- NOTCH2 (notch receptor 2)
- ORAI2 (ORAI calcium release-activated calcium modulator 2)
- MT1X (metallothionein 1X)
- CTBS (chitobiase)
- DUSP1 (dual specificity phosphatase 1)
- H1-0 (H1.0 linker histone)
- HNRNPH1 (heterogeneous nuclear ribonucleoprotein H1)
- FDX1 (ferredoxin 1)
- RPL23AP7 (ribosomal protein L23a pseudogene 7)
- KRT6B (keratin 6B)
- APOL6 (apolipoprotein L6)
- SQLE (squalene epoxidase)
- TSPAN3 (tetraspanin 3)
- AHNAK (AHNAK nucleoprotein)
- CTSZ (cathepsin Z)
- TUBA3C (tubulin alpha 3c)
- IL6R (interleukin 6 receptor)
- CXCL5 (C-X-C motif chemokine ligand 5)
- LMNB1 (lamin B1)
- MTAP (methylthioadenosine phosphorylase)
- AP1S1 (adaptor related protein complex 1 subunit sigma 1)
- SERPINE1 (serpin family E member 1)
- PEX26 (peroxisomal biogenesis factor 26)
- DCUN1D4 (defective in cullin neddylation 1 domain containing 4)
- KLF6 (KLF transcription factor 6)
- PTGES (prostaglandin E synthase)

Decreased expression (96):
ALDH2, PITPNM1, CCRL2, PHLDA1, TRPV1, KCNJ12, MOSPD3, PPP2R3B, IFI27, ODF2, HOXA2, TEAD1, SEMA4D, CTSF, KLHL36, RPL8, SMAD7, PPP1R3C, SH2D2A, PLAU, TNFSF15, USP19, RPS24, APBB1, GBX2,
LYPD1, KRT81, C6orf47, CMKLR2, RBMS3, TRAPPC14, FBXO2, MITF, ASTE1, KDM5C, YJU2, GMIP, MRPL52, CLDN14, NUDT6, CNTLN, URM1, SMA4, CTSK, NT5M, CGREF1, UNC119, ZNF862, CHPF, IL24,
RPL13P5, RAD54L2, SMPD2, ZNF747, TKFC, PLEKHF1, BMP15, TUBA1C, EN2, HLX, ZSCAN16, HYAL3, TSC22D4, SCML2, RPL21, PTTG3P, PCYT2, RIN1, LYL1, VEZT, GAL3ST4, LRP5L, ZNF85, RPS27, IL1RAPL2,
FBXL7, ALDH1A3, NUAK1, ATP8B2, IL1B, ESM1, GRAMD1C, ZBTB22, ZMAT5, KIFC3, OR7E47P, PDGFRL, TPST1, PLEKHG6, FAM53B, ARID3B, POLH, IL7R, DNMBP, CLCN6, TMC7
